Gene list: STK410281
Species: Homo sapiens
Database: Harmonizome dataset DeepCoverMOA Drug Mechanisms of Action
Link: https://pubchem.ncbi.nlm.nih.gov/compound/17250842
Set type: drug perturbation
Association: gene-small molecule associations by differential expression of gene following small molecule perturbation
Measurement: protein expression by mass spectrometry

High expression (99):
PAH APOB NDFIP1 NDFIP2 TMEM59 LAPTM4A GEM ZNF714 HMGCR APOE NCOA4 ITM2C ITM2B RNF149 LRP10 APLP2 TAX1BP1 TSPAN3 RNF130 IL13RA1 IFNGR1 GINM1 NBR1 SNTB1 TMEM248
TNFRSF10B TNFRSF21 ACVR1B MFAP3L MFGE8 LRP6 MAP1LC3B2 SPINT2 SCD ANKRD36 SQSTM1 PEX1 BMPR1A FGFBP1 IGFN1 SQLE HMGCS1 PSAP UGCG FTL CD63 TM7SF3 CERK OSMR MFAP3
APP PTPRS MCRIP1 RHOB FDFT1 FGFR4 SLC38A2 CALCOCO2 PTTG1IP TNFSF9 B4GALT5 SLC49A4 AREG HGFAC SLC35F3 HBA1 CPE SERINC1 KLF2 SERINC3 SET MSMO1 ZG16B BMPR2 FTH1
F2RL1 MYRF MAST3 F5 TNFRSF10D IDI1 TMEM185B NFE2L3 CPVL ACVR2A NALCN ADGRG1 SGMS2 TRIB3 PRKCB LPIN1 CCDC57 SERINC5 CLDND1 IL10RB UNC5B BCL2L12 CHAC1 MVK

Low expression (100):
- SON (SON DNA and RNA binding protein)
- ABRACL (ABRA C-terminal like)
- FNIP1 (folliculin interacting protein 1)
- HPCAL4 (hippocalcin like 4)
- MT2A (metallothionein 2A)
- MT1X (metallothionein 1X)
- ZNF608 (zinc finger protein 608)
- ALDH1A1 (aldehyde dehydrogenase 1 family member A1)
- TMEM39A (transmembrane protein 39A)
- PDE4A (phosphodiesterase 4A)
- SEPTIN7 (septin 7)
- TLE5 (TLE family member 5, transcriptional modulator)
- MAP3K12 (mitogen-activated protein kinase kinase kinase 12)
- MLXIPL (MLX interacting protein like)
- ABCC9 (ATP binding cassette subfamily C member 9)
- ZC3H6 (zinc finger CCCH-type containing 6)
- AGA (aspartylglucosaminidase)
- COMMD6 (COMM domain containing 6)
- TMCC3 (transmembrane and coiled-coil domain family 3)
- CNTLN (centlein)
- CXXC5 (CXXC finger protein 5)
- ADIRF (adipogenesis regulatory factor)
- COX11 (cytochrome c oxidase copper chaperone COX11)
- VAMP4 (vesicle associated membrane protein 4)
- STARD5 (StAR related lipid transfer domain containing 5)
- ZXDC (ZXD family zinc finger C)
- NEK2 (NIMA related kinase 2)
- MRC2 (mannose receptor C-type 2)
- MT1E (metallothionein 1E)
- PPP2R2D (protein phosphatase 2 regulatory subunit Bdelta)
- SRD5A3 (steroid 5 alpha-reductase 3)
- MT1L (metallothionein 1L (pseudogene))
- RNF169 (ring finger protein 169)
- SMN1 (survival of motor neuron 1, telomeric)
- ZNF805 (zinc finger protein 805)
- IQCJ-SCHIP1 (IQCJ-SCHIP1 readthrough)
- NR2F2 (nuclear receptor subfamily 2 group F member 2)
- SEMA3A (semaphorin 3A)
- ZNF22 (zinc finger protein 22)
- MT1F (metallothionein 1F)
- PEX7 (peroxisomal biogenesis factor 7)
- GNB5 (G protein subunit beta 5)
- KMT2C (lysine methyltransferase 2C)
- SMAD3 (SMAD family member 3)
- ARHGEF35 (Rho guanine nucleotide exchange factor 35)
- TIPE1 (TNF alpha induced protein 8 like 1)
- NEU1 (neuraminidase 1)
- IDUA (alpha-L-iduronidase)
- MAZ (MYC associated zinc finger protein)
- AHI1 (Abelson helper integration site 1)
- CDK6 (cyclin dependent kinase 6)
- MKS1 (MKS transition zone complex subunit 1)
- MGMT (O-6-methylguanine-DNA methyltransferase)
- CMC1 (C-X9-C motif containing 1)
- ARL6IP1 (ARL6 interacting reticulophagy regulator 1)
- PIGX (phosphatidylinositol glycan anchor biosynthesis class X)
- ALDH1A3 (aldehyde dehydrogenase 1 family member A3)
- MID2 (midline 2)
- HYCC2 (hyccin PI4KA lipid kinase complex subunit 2)
- EWSR1 (EWS RNA binding protein 1)
- TOMM5 (translocase of outer mitochondrial membrane 5)
- NUDT18 (nudix hydrolase 18)
- GPX1 (glutathione peroxidase 1)
- TBC1D32 (TBC1 domain family member 32)
- FBXO33 (F-box protein 33)
- PIP5K1A (phosphatidylinositol-4-phosphate 5-kinase type 1 alpha)
- ARHGEF40 (Rho guanine nucleotide exchange factor 40)
- RBMS1 (RNA binding motif single stranded interacting protein 1)
- MKRN3 (makorin ring finger protein 3)
- BRSK2 (BR serine/threonine kinase 2)
- MIER2 (MIER family member 2)
- DHRS2 (dehydrogenase/reductase 2)
- ARNT2 (aryl hydrocarbon receptor nuclear translocator 2)
- TCEANC2 (transcription elongation factor A N-terminal and central domain containing 2)
- NFKBIE (NFKB inhibitor epsilon)
- RLIM (ring finger protein, LIM domain interacting)
- SLC39A8 (solute carrier family 39 member 8)
- NHLRC3 (NHL repeat containing 3)
- TMEM68 (transmembrane protein 68)
- ELF4 (E74 like ETS transcription factor 4)
- PLEKHH2 (pleckstrin homology, MyTH4 and FERM domain containing H2)
- RASSF2 (Ras association domain family member 2)
- TPM4 (tropomyosin 4)
- MFSD6 (major facilitator superfamily domain containing 6)
- ENO1 (enolase 1)
- PGBD2 (piggyBac transposable element derived 2)
- CCDC85B (coiled-coil domain containing 85B)
- AMN1 (antagonist of mitotic exit network 1 homolog)
- ZNF496 (zinc finger protein 496)
- ASAP3 (ArfGAP with SH3 domain, ankyrin repeat and PH domain 3)
- DUOX1 (dual oxidase 1)
- ZNF101 (zinc finger protein 101)
- DOP1A (DOP1 leucine zipper like protein A)
- TTC9C (tetratricopeptide repeat domain 9C)
- MISO1 (mitochondrial inner membrane subdomain organizer 1)
- XTBD1 (XRN2 binding domain containing 1)
- KLHL23 (kelch like family member 23)
- FLCN (folliculin)
- FAM117B (family with sequence similarity 117 member B)
- TCIRG1 (T cell immune regulator 1, ATPase H+ transporting V0 subunit a3)
